# PDCD1

Organism: Homo sapiens
Source: Harmonizome dataset CM4AI KOLF21J CRISPRi Gene Perturbation Atlas
Set type: gene perturbation
Association: gene-gene perturbation associations by differential expression of gene A following perturbation of gene B
Measurement: gene expression by RNA-seq

programmed cell death 1. This gene encodes a cell surface membrane protein of the immunoglobulin superfamily. This protein is expressed in pro-B-cells and is thought to play a role in their differentiation. In mice, expression of this gene is induced in the thymus when anti-CD3 antibodies are injected and large numbers of thymocytes undergo apoptosis. Mice deficient for this gene bred on a BALB/c background developed dilated cardiomyopathy and died from congestive heart failure. These studies suggest that this gene product may also be important in T cell function and contribute to the prevention of autoimmune diseases. [provided by RefSeq, Jul 2008] (NCBI Entrez Gene Database, 5133)

Increased expression (253):
SLC16A11, KCNJ9, XCL1, NFAM1, CIITA, ASPG, DIRAS2, SHCBP1L, SPINT3, PECAM1, ARHGEF15, TRPV3, OR2J2, LRRC56, LMO2, TMEM176B, SCGB3A1, BTK, TRIM10, SLC35G5, RIMBP2, RASSF10, PEAR1, MRPL53, OR2AG2,
CCL5, SFTPB, C3orf22, ETV7, GYS2, MYL7, ZNF804A, CLCF1, ARID5B, LHX1, TECTB, NPB, ACRBP, HRG, ATP1A4, AVP, TRPC5OS, RPL3L, LCN15, SHE, LRRIQ4, LGR5, COL15A1, NPIPA5, B3GNT8,
MMP20, VSX1, ACOT12, HIGD1B, ALOX15, OR56B2, RAB36, MYL10, TSPAN1, LY6K, KCND3, LOC124909439, PARVG, CSAG3, CSF1, LTB, PGA5, TMEM40, PAPOLB, IGSF23, C17orf113, MUCL3, MEIOSIN, DUSP29, RNF227,
TTLL13, CXCL13, ZNF224, FMO2, MLN, GIPR, PGLYRP1, CCR9, FOXD1, ACTL10, ATP13A5, PLCXD3, HBA2, SYCP2, GJA4, GPR75, SLC6A18, GOLGA2, NKAPL, TLE6, TMIE, TNFRSF19, PLEKHD1, APOBEC1, ADGRG1,
CCDC92, C1orf162, SCRT2, TMEM236, TMEM235, CKM, KCNG2, HPR, SLC5A9, FXYD2, APOB, MAP3K19, FBP1, HPX, SLC6A17, LAIR1, GABRR3, EMP1, NUPR1, VWA3B, LYL1, IL1A, TIGD3, CDHR4, NPPA,
MAGEA2B, CCL27, PSMD1, RAD51AP2, SYNE3, FATE1, KCNS1, BTNL8, BTNL9, CXCR4, TEKT5, SLC45A1, CTSS, DND1, NCR1, PLCD4, C1orf105, KCNA2, CCDC78, GOLGA8N, RAD9B, PHACTR3, SEZ6L, TMEM31, SPHKAP,
KLK6, ABCB1, ITGB7, ARL13A, ZC3H12D, BHMT, ZGLP1, EPHA5, AMH, ACSBG2, GFRAL, CRTAP, SLCO1C1, GALNT5, PATE1, RNF224, RAB7B, FGF10, LANCL3, ANGPTL5, APOL6, PPP1R3E, LAMP5, PAX4, EPN3,
TGM3, FOXP3, TMEM45B, CLCNKB, AGBL4, ASCL5, VTCN1, LKAAEAR1, DBH, PSTPIP1, ZMYND12, ACTR10, PMP2, AGR2, KRTAP13-4, PTGDR, ECE2, TTBK1, LPAR5, LOXL4, GPR50, DBN1, KRABD2, SLC27A1, ADHFE1,
SPATA13, HNRNPH1, LYSMD2, PYCR3, IL11, MRPL37, EIF4H, MYO10, PGM3, ZC3H12C, FAM135A, PRPF4, ZBTB8A, ZNF275, CD320, CDR2, MCM3, STARD13, GREM2, COL7A1, PDE6B, INTS6, PCNX4, ZNF687, CPLX2,
F3, FOXM1, TBC1D20, MTCH1, SET, MCMBP, CASZ1, MFGE8, H2AC20, NSD2, SAP130, FAM227A, ABCB9, CFAP300, KIF18B, CAMK2D, FLOT1, RNF103, CTDP1, GAPVD1, WHRN, DYNC1H1, UTP14A, ENDOV, RPAP3,
VPS45, DSEL, USP44

Decreased expression (106):
LTBP2 PRODH KIAA2012 HEYL C19orf38 LTBR FAM229A HELZ2 ALX4 PSPN TNS2 SLC34A2 LRRC39 MLANA NAGS RASAL1 CRLF2 TAS2R30 FAM78A MYT1L TNFRSF13C TNS1-AS1 THAP8 ESR1 MYRF
C11orf52 FCGBP FABP5 SNTN SULT1C2 TLCD2 DCLK2 CRYZL2P-SEC16B SH2D4A HNMT SNURF AGAP9 ISL1 MAT1A ZPBP CRYZL1 EMILIN1 KCNJ11 H4C13 PKHD1L1 APBA3 KANK4 PCSK1 ACSL1 NRSN2
SMIM29 LGI2 RSU1 SNX14 ARHGDIA TBC1D16 ADGRF3 COMMD8 PMEL MARK3 ADK HACD4 PLD5 ABHD6 CCDC141 COL1A1 MMP24OS GLDN STAMBP KANK1 PRKCH CDK5RAP2 METTL5 STX8 RETREG3
FASN CELF4 MICAL2 SMPD2 HSPA4L LDB3 UGP2 PLCB4 ARSD CRYL1 HDGFL3 DGKA TLE5 FKBP14 CENPH NUP50 EPHB6 ARL17A SFXN4 RANBP2 CARD8 ZIC3 PGRMC1 SPIN3 LPIN1
DFFA CDK1 JMJD1C ILK CRYM CDC7
